Set: BRD-K01009906
Species: Homo sapiens
Database: Harmonizome dataset LINCS L1000 CMAP Chemical Perturbation Consensus Signatures
Set type: small molecule perturbation
Association: gene-small molecule associations by differential expression of gene following small molecule perturbation
Measurement: gene expression by L1000 assay

Increased expression (3):
MAP7, CDC25B, APOE

Decreased expression (2):
TUBB6, CREB1
